Organism: Homo sapiens
Source: Harmonizome dataset Tahoe Therapeutics Tahoe 100M Perturbation Atlas
Set type: drug perturbation
Association: gene-drug perturbation associations by differential expression of gene following drug perturbation
Measurement: gene expression by RNA-seq

Increased expression (100):
MYH9, THBS1, HSP90AA1, POTEF, FLNA, HSP90AB1, TPM4, RPS4X, TPT1, DEK, VIM, RPS6, SPARC, EEF2, HNRNPA2B1, CALR, TMSB4X, PTMA, HLA-B, NPM1, ACTG1, DCBLD2, AKAP12, NUCKS1, CALM2,
HSPD1, TPM1, PABPC1, YWHAB, SFRP1, EIF4G2, RPL11, MSN, KRT18, HNRNPU, FN1, CANX, ANXA2, YWHAZ, SMC1A, RPS8, RPL19, ENO1, SET, RPS24, NAP1L1, HNRNPA1, EIF2S3, RPS12, YBX1,
TEX14, DSTN, HSP90B1, XRCC5, VPS72, CALD1, CSDE1, GLIPR1, ITGB1, KPNB1, DNAJC5, KRT8, PRKDC, TPM3, HMGN2, COL1A2, SFTPA2, RPLP0, XRCC6, ARPC2, AHNAK, PSMD2, RPS2, PLEC, DST,
SERBP1, HNRNPK, RPL26, CAPN2, CALU, GREM1, FSTL1, CAVIN1, RBM3, TUBA1B, CCT6A, VCAN, ACTR2, ALCAM, HMGA2, CNN3, ACSL4, TOP2A, LAMP2, CAP1, RPL5, CTNNAL1, CTSB, EEF1A1, ASPH

Decreased expression (100):
TRIO, FNDC3B, SOD2, PDE10A, ZNF292, CADM1, NDRG1, UGCG, KCNMA1, NAV2, ELL2, ZFAND3, TSC22D2, VEGFA, FRMD4A, SPAG9, MARCKS, JMJD1C, ERO1A, TENT5A, ADM, GBE1, KMT2E, HELZ, ZMIZ1,
HIVEP2, QKI, GAPDH, UBA6, WTAP, NAMPT, ATXN1, WSB1, SETD5, P4HA1, TNS3, ATP13A3, RBM39, DLG1, SMAD3, PLOD2, GRIN2A, OGA, UBE2E2, CCNL1, SDK1, GOLGA4, FHIP1A, HDAC9, RAB7A,
FNIP1, FOXO3, AKT3, IER3, RB1CC1, RBPJ, EXT1, AFF4, MXI1, SBF2, USP9X, NEDD4L, PHF21A, KIF13A, TANC2, ARID4B, ICAM1, FMNL2, ABCA1, PPARD, TXNIP, RICTOR, IGF2BP2, KDM2A, RBCK1,
RLF, WAC, SLC38A2, ASXL1, PHIP, LCORL, NT5C2, KLF6, ARRDC3, PNRC1, TNIP1, TRA2A, ZNF207, SMG1, KDM6A, ZSWIM6, ERBIN, KDM3A, FRMPD4, MYOF, EPS8, UBC, TAPBP, IMMP2L, UBE2H

Gene list: Dinaciclib_SNU-423
Dinaciclib perturbation in SNU-423 cell line (Tahoe Therapeutics)
